Organism: Homo sapiens
Source: Enrichr library LINCS L1000 Chem Pert
Set type: genes differentially expressed after treatment with a drug or compound
Resource: https://clue.io/

Up-regulated or higher (12):
- ATRX (ATRX chromatin remodeler)
- ATXN7L1 (ataxin 7 like 1)
- CDC40 (cell division cycle 40)
- DAXX (death domain associated protein)
- GLP2R (glucagon like peptide 2 receptor)
- GM2A (ganglioside GM2 activator)
- IFNA2 (interferon alpha 2)
- MYL9 (myosin light chain 9)
- ODR4 (odr-4 GPCR localization factor homolog)
- P4HA2 (prolyl 4-hydroxylase subunit alpha 2)
- PODXL (podocalyxin like)
- SPDL1 (spindle apparatus coiled-coil protein 1)

Down-regulated or lower (24):
- ZZEF1 (zinc finger ZZ-type and EF-hand domain containing 1)
- POLR1HASP (POLR1H antisense, pseudogene)
- KCND2 (potassium voltage-gated channel subfamily D member 2)
- BMAL1 (basic helix-loop-helix ARNT like 1)
- CDKN2D (cyclin dependent kinase inhibitor 2D)
- ZNF84 (zinc finger protein 84)
- CSGALNACT2 (chondroitin sulfate N-acetylgalactosaminyltransferase 2)
- MLEC (malectin)
- DCAF11 (DDB1 and CUL4 associated factor 11)
- ZP2 (zona pellucida glycoprotein 2)
- NR4A3 (nuclear receptor subfamily 4 group A member 3)
- CTTN (cortactin)
- AKAP13 (A-kinase anchoring protein 13)
- ZNRF4 (zinc and ring finger 4)
- ZSCAN12 (zinc finger and SCAN domain containing 12)
- RADX (RPA1 related single stranded DNA binding protein, X-linked)
- SPTAN1 (spectrin alpha, non-erythrocytic 1)
- AKT1 (AKT serine/threonine kinase 1)
- ZYX (zyxin)
- NRIP3 (nuclear receptor interacting protein 3)
- ZRSR2 (zinc finger CCCH-type, RNA binding motif and serine/arginine rich 2)
- ABHD6 (abhydrolase domain containing 6, acylglycerol lipase)
- EDEM1 (ER degradation enhancing alpha-mannosidase like protein 1)
- INPP4A (inositol polyphosphate-4-phosphatase type I A)

Set: CPC004 VCAP 24H-colforsin-10.0
